Organism: Homo sapiens
Source: CM4AI KOLF21J CRISPRi Gene Perturbation Atlas, Harmonizome

Up-regulated genes (223):
H1-6, SFI1, LIMA1, SLC44A4, SYTL4, ERAP2, MYBPC1, VWA3B, STKLD1, FAM178B, IDI2, CALHM5, KLK11, LOC124904542, CARD18, AMIGO1, RUNDC3A, LOC124905976, IL22RA1, RSPH6A, GPR180, CCDC42, PIK3R6, XCL1, CXCR4,
SMIM45, MAGEB17, ANXA13, LCN10, OR56B2, CD3G, STAB1, SNAP91, DRC5, ZNF878, AGBL1, NFAM1, ANKRD13C, DDX25, ANKRD6, MS4A12, ROBO1, ACHE, ONECUT1, ANKRD39, SPRING1, TAS2R46, GARIN1A, GLIPR1L2, TNFRSF19,
VSIR, OSTN, AGTR1, LRRC56, PKMYT1, ITGBL1, SMIM22, SIRPA, TCF21, RAPSN, PKP1, PRB2, FRAT1, INTS12, CIMIP4, SLC39A10, PXN, GPT, ZNF737, PWWP3A, APOBEC2, VWA7, KRT13, PRSS55, KLK3,
LTA, MUSK, CRYGN, DAPL1, DLL4, ADRA1B, SMARCA5, KLK4, LRRD1, SRSF9, SSTR4, RPF1, HLF, RORC, SOAT2, ERI2, HEY1, CTNNA1, TMPRSS11F, MAEL, GRP, LCN15, DES, CLDN5, COL9A3,
CFAP43, TSGA13, CHRNG, HTR6, MTMR11, NRROS, UBE2J1, GRK1, COL18A1, SMCO1, MEIG1, HDC, SMIM35, SRGN, H2BC8, COL8A2, CFAP53, SLC39A5, FOLH1, CFAP298, PDE6A, DIO1, OR6B3, APOL6, SLC22A13,
OPLAH, TF, DMRTC1B, LBP, UBE2S, HACD1, TSHB, MINDY4B, P2RX2, CYP2C19, RAPGEF5, CATSPERD, ALAS1, ERP44, ASTL, PNMA6F, SLC22A24, EPO, ALX4, PRELP, SLC6A13, ZBTB38, ABCA4, MVB12A, ACKR2,
FAM209A, CDAN1, ICAM2, ISX, PTGS2, ALDH1A1, KCNE1, RBPJL, ADAM11, ZAR1, GDF7, PRDM7, TGM1, WEE2, MUC1, GOLT1A, LRFN4, TIPE2, H1-1, SPEF1, GDA, CHAD, FAM209B, RFX2, DEPP1,
VN1R1, SLC46A1, RGS8, TNMD, STYK1, H2AC20, OR2A2, THSD1, LMNTD1, SRL, PRSS21, MYH13, KIAA2012, ITK, SLC5A11, BMS1, PLCD4, UCP3, CYP3A43, CHRNB2, EGFL8, CFAP210, RPL13A, PDZD9, RBL2,
AURKAIP1, C22orf39, PIH1D2, DGCR6, DNAJA2, TNFSF13, CHRNA1, OR52K1, BIRC3, ATP2A1, MUC5B, PRG2, EXOG, SPRY2, NEUROG2, NOTCH2NLR, SORBS1, RHCG, MYO7A, CD3E, RPS18, CD200R1, ADRB3

Silenced gene: EPPK1
